# ZSCAN31

Organism: Homo sapiens
Source: CM4AI KOLF21J CRISPRi Gene Perturbation Atlas, Harmonizome

Up-regulated genes (248):
SLA, TBX10, RPL31, THSD1, TNFRSF19, GABRA4, CFAP299, DCAF12L2, LDLRAD1, TCHH, CCDC200, RPS6KA5, ALX3, POU5F2, SEPTIN12, GOLGA8N, RIC3, JAKMIP1, FNDC11, SPX, OR8D4, DENND6B, H3-5, SYCE3, ACKR4,
TMCO6, HNF1A, SEC61G, UTS2B, SREBF1, SPMAP1, DGCR6L, ANKRD53, NLRP6, RAET1E, RBX1, LCN10, PCDHGB1, CTSW, C19orf38, DDX53, UBA7, PRDM7, DLX4, SH2D5, C19orf67, C10orf53, MEPE, LOXL4, APOB,
CERKL, CEACAM8, PARP3, TEX48, C13orf46, NAP1L3, APOBEC2, GRIN3A, SSRP1, OR7A17, WNK4, ANKS4B, MPIG6B, FERMT1, GRINA, SPDEF, GSTM2, RBMS2, GPS2, MAGEB17, MPLKIP, BTNL2, PCDHAC2, SECISBP2, SUSD2,
NMU, TMEM207, CFAP97D2, LRRC49, MAK16, PRDM12, LTB, SLC17A1, PCDHAC1, RIN1, NAT2, SUMO4, DSG1, NTRK1, KLHL35, KCNE2, GMNC, CLEC4G, CBLIF, PTPRC, ONECUT3, TAS2R19, SHOX, GPR22, ITK,
MUC13, TRAPPC6A, MYLK2, BTBD16, MOV10L1, ABCB11, CD163, PNMA8B, GAGE10, KIF12, FAM186A, NXF2B, SLC25A41, CPHXL2, CA2, PCDHB10, SGPP2, ADH4, RGPD4, KLF10, UBXN10, TMEM271, SLC52A1, SRMS, CSNK1G1,
ANKRD62, TGM3, NMUR2, AGT, CXCL2, DCAF6, CYP2C19, H4C3, CX3CR1, PPP1R14D, DOK7, TTC9B, ASB12, PNLIPRP1, SLC46A1, SLC1A7, IRAG2, HGD, RAE1, CD226, C2orf78, SMN1, PTH2, STAT5B, CHRNB3,
KLK5, AKR1B15, FCMR, DIRAS2, TCFL5, GPR150, LOC124903372, UGP2, TREM2, B3GALNT2, HTR1B, ENTPD3, NDUFS1, FEZ1, C1orf87, FGF4, SPATA46, PPP1R27, ESX1, KLHDC7B, CCDC197, OR10A3, H2BC9, AKAP7, COL19A1,
HHLA2, ARGFX, SLC35B4, NPY2R, HTRA4, IFITM5, PABPC1L2B, TOP1, MYOCOS, P2RX7, TCF23, EDF1, PRR35, TRPM8, PAX7, DHRS4, OXLD1, PTH1R, PAX5, CFP, PARP10, GRM2, LASP1NB, RBM44, SIRPB1,
NOTO, MYH7, TSSK6, BIRC3, SLC5A8, ANO1, PATE1, IL1R2, DPF2, LY6G6C, JAML, MROH7, GRIN2C, C8orf48, LYZ, RHEX, ACKR5, HNRNPDL, USP15, NMBR, TMEM238L, GNG5B, USP7, ATOH8, IER5L,
TMEM225B, COL28A1, CEND1, ZAN, COPZ2, CLK3, HHIPL2, IL1A, FBXO46, CBLN2, MAL2, DRC1, TNFRSF13B, PRR4, ATF2, ANKRD55, ANKRD61, SENP1, TENT5D, LOC107986837, GALNTL5, RNF167, JAGN1
